Gene set: BRD-K18149487
Species: Homo sapiens
Database: Harmonizome dataset LINCS L1000 CMAP Chemical Perturbation Consensus Signatures
Set type: small molecule perturbation
Association: gene-small molecule associations by differential expression of gene following small molecule perturbation
Measurement: gene expression by L1000 assay

Increased expression (369):
PDE12, MS4A2, PKD2L2, LINC01587, ANKRD36BP2, CLCA3P, SEC14L5, MAML3, MGAT5, RTCB, HARS1, H3-4, TEX12, ZNF780B, IFNA2, VENTXP1, LBX1, TACO1, KIAA1614, H3C1, CTNNBL1, PSMC5, MORC1, DIDO1, SAP30BP,
DNAH9, HYDIN, GCM2, ACOXL, HRC, KNL1, HOMER2, NUBP2, CYP2B6, PRDM11, VPS50, CRYGA, DSG1, SECTM1, PMCHL1, KIAA1549L, SART3, ZNF675, QPCTL, IFNA8, TEAD4, DGCR5, GYPE, EIF2B3, THAP9,
LORICRIN, SPINT3, H2BC3, FRZB, CPLANE2, CLDN6, IL1RAPL1, CMA1, CAPN6, PAX4, NELL1, TAPBPL, SBSPON, TPH1, BPESC1, XCR1, AJAP1, PNLIPRP2, SACK1E, HOXB9, KL, ZNF674, LGALS2, CHAF1A, TMEM143,
SP140L, SLC7A9, TRAF3IP3, XRCC6, NMBR, KRT9, GPATCH4, ZBTB33, KRT37, QTGAL, POLR1F, OPRK1, H2BC17, LILRP2, ZNF157, PDLIM1, URB2, TNP2, ABCB9, XPA, CLCN5, AUNIP, AMPD1, GRIK1, ACTR5,
ADGRE3, CYSLTR1, TTC1, HCN4, RPAIN, TBXT, DDX10, TRIM36, H2AC14, FAM135A, PREB, UNC93A, CHST10, LCOR, OR11A1, MOS, NIBAN1, UGT2A3, H1-5, TRMT44, VILL, NQO2, HRH4, C11orf21, ICAM2,
BCS1L, WDR74, PARM1, GPR4, RCAN3, GPRASP3, THPO, THOC6, RXFP3, SLC17A1, GNRHR, POLR3C, KRTAP4-7, POLR3B, ANXA2, ROGDI, MLN, ZMAT5, UTS2, OGN, DLX2, S1PR2, FKBP15, ALOX12B, TP53I11,
TRHR, RIGI, PIGL, SP110, KCNK13, REXO4, ITGB1BP2, OR2J2, CHAD, THOC5, TMEM140, NRSN2, NMUR1, GHSR, MOG, GYPC, SAA3P, ULK4, AATF, PRPH2, RGSL1, NTN3, FAF1, DHFRP3, FOXF1,
PPEF1, DCAF1, AGBL3, ZNF234, CHRNB4, TBX5, SCO2, GUCA1B, RAB9BP1, SIGLEC6, FANCC, PRODH, LLPH, SLC47A1, KBTBD11, MTNR1B, ZP2, MCF2L2, GAL, DSC1, STYK1, IL11RA, ESRRB, CHRNA1, TRIM3,
TUBB1, MRPL46, AMELX, MAP4K4, TAS2R3, CRYGC, HTR4, CHRNE, NDUFAF5, IL11, LRRC19, HLA-G, ACE2, KCNK12, PYCARD, PCDHA10, LARP4B, ROCK2, RFPL1, LINC02249, PDCD11, NOL11, TWNK, PCDHGB6, MAGEC3,
SURF2, SRSF7, GLA, ZNF385D, PAPOLB, KCNQ3, NT5M, SYNPO2L, ZMAT4, PANX1, ZNF549, EXOSC5, FSHR, GPD1, CASP1, ERAP2, SPINK5, H2BC14, SLC4A10, GOSR2, PDZK1IP1, ADRA1B, SLC22A11, TMOD2, MYOM2,
CDSN, IPPK, ANKRD34C, SNRPA, RAVER2, ACSM1, KLHL18, GUCY2F, SMARCAL1, RTEL1, SPOCK3, AGRP, XRCC5, GPATCH1, LHCGR, TLK2, FCGR3B, SCGB1D1, PTRH2, TAF6L, MYO7B, PTPN1, GLRA3, FXN, BRSK2,
ALG3, NOC3L, ARHGEF10, RASSF1, CEP72, MTRF1L, PLXNA2, PDE6C, MX2, CALML5, BYSL, PRG2, CC2D2B, PSPC1, DDO, STMN3, IFNA6, KRT1, RXRG, CDY1, PRMT7, KRT2, POF1B, ZNF236, LRP2,
BRD7P3, F2RL3, PSMD1, SYNCRIP, PCYT1B, CHST8, TRPC6, MVK, KCNH1, AOAH, GRWD1, RETN, RAB32, SHH, CACNA1E, ARMH3, USH1C, CPNE6, MYBPC2, CHRNA4, CLTB, CHD1L, CASP5, MYEF2, SMAD5-AS1,
ADAMTS12, PSMC3IP, POP1, OAS1, CLN6, NRDE2, INVS, ZNF407, WDR4, UPF2, SCLY, MYH7, IDI2-AS1, NOP2, HYI, PSD, TNNC2, PRDM4, XPO4, NAT10, DTYMK, JHY, ANO2, HSPB1, MAST1,
MPIG6B, CABP2, IFNA4, MATN3, KCNAB3, ABCD2, TRIM14, AVEN, ZNF80, SLC4A1AP, QDPR, TAS2R4, ABL2, TIMELESS, RBFA, XYLT2, RBM19, SYN3, NACAD

Decreased expression (248):
ERO1A, ACRV1, ZNF550, ATMIN, TYMS, GMNN, ANKRD12, VAPA, CAT, PSMG2, OXCT1, LRRC40, TRIB1, PPP4R1, ERMP1, SAV1, NDUFV2, MAPK1IP1L, HPS5, FAM3C, TM9SF2, TDO2, TAF2, F5, FZD6,
RALBP1, MYL12B, GOLPH3, MIR124-1HG, ZC2HC1A, CPD, NAPG, TAB2, SELENOP, GOLGA8A, TNFRSF9, ACSL1, SMC3, SKI, PARD6A, ALDH5A1, KDSR, SOS2, ATRN, YES1, FBXO34, LRP12, PPP1CB, FOXE3, ABI1,
SPTSSA, CPNE3, CMTM6, KLHL2, RBL2, RNF19A, SYT17, UFL1, STXBP3, SHANK2, DEDD, HTR5A, TMEM106B, AKAP11, PDP1, CMPK1, PSG4, TMX1, ALDOC, ACSL4, DZANK1, GRAMD2B, NCOA3, CHMP1B, IFNGR1,
EPOR, SCAMP1, RAP1A, JAG1, KATNIP, TWSG1, CAPZA1, DERL1, HNMT, NPC1, CCDC30, CAPZA2, KLHL27, SUSD6, CNIH1, CPOX, DHPS, USP14, ZNF587, PDCL, CR2, LRP6, BAZ2B, FBXO9, RCN2,
ACSBG2, EPB41L2, RAB2A, IL1RAP, RNF38, CEBPD, PIK3C2A, C1D, SLC67A1, AFDN-DT, PIGN, HIPK1, STAG3, SDC2, CTSB, NTM, ODF1, F13A1, LYPLA1, TCF4, PRELID3B, RALGDS, FABP4, GCLC, GTF2I,
KDELR2, ACTR2, HIF1A, PER1, RSRC1, POLR2K, SMNDC1, SVEP1, SMCHD1, ITPR2, NDST2, TSPYL5, ADAM9, COL4A4, IL1R1, UBL3, TSBP1, UBE2D1, NAA50, RANBP9, TMEM50A, BRAF, RECK, AP5M1, ATP6V1A,
PTPN2, SRI, ZCCHC14, TMEM50B, RBM7, NRTN, TRAPPC10, SYPL1, TANC2, HPRT1, IMPA1, PSCA, TSPAN5, RPL41, C1RL, P4HA1, GMFB, RNF138, AHR, ZNF778, FGA, TACC1, PDGFB, ZNF274, RAB14,
SP4, PJA2, SEC23B, GLS, VPS13B, MAPK6, RAB6A, ZDHHC3, HACD2, AKAP9, UBR5, WSB1, RAD21, PKD2, CYP2E1, SEC23A, TFDP3, ZDHHC13, TFAM, MYL12A, PEX11B, GALNT1, MTCL2, ZIM2, MEX3C,
VSIG4, SLC12A8, C14orf132, RNF6, EGR2, SNRNP27, COL4A3, SASH3, GATAD1, APMAP, MAP3K5, FGB, GLP1R, KLF9, CRB1, OSBPL3, TMEM248, IRS2, ANKRA2, ADAM5, PIK3R1, LPIN2, CBR4, CDK14, RASSF2,
RAP2A, ARHGEF12, ACBD3, E2F3, SIPA1L1, MAP1LC3C, ELF3, C6orf62, SMAD5, SCUBE3, F3, TCL6, SNRPG, MYO6, KCNK1, ARPC5, CEP192, GPR183, GAA, SEC24B, ATP6AP2, NR6A1, STXBP1
